# vitamin a_rattus norvegicus_gpl85_gse3420

Organism: Rattus norvegicus (genes given as human orthologs)
Source: Harmonizome dataset GEO Signatures of Differentially Expressed Genes for Small Molecules
Set type: small molecule perturbation
Association: gene-small molecule associations by differential expression of gene following small molecule perturbation
Measurement: gene expression by microarray

Increased expression (45):
CLU, COL1A1, COL3A1, COX4I1, COX6A1, COX8A, EEF2, FAU, FN1, FTL, GPX1, HBE1, ID3, MMP14, MT-ATP6, MT-CO3, MYL6B, MYL9, OAZ1, PFN1, PPIA, RPL15, RPL18, RPL18A, RPL29,
RPL35, RPL36, RPL37, RPL6, RPL8, RPS10, RPS12, RPS17, RPS21, RPS23, RPS26, RPS9, RPSA, TAGLN, TMSB10, TMSB4X, TSC22D1, TSPAN3, TUBA1B, TUBB

Decreased expression (22):
- ACTB (actin beta)
- ACTC1 (actin alpha cardiac muscle 1)
- COL5A1 (collagen type V alpha 1 chain)
- ELN (elastin)
- FKBP1A (FKBP prolyl isomerase 1A)
- GNAS (GNAS complex locus)
- H19 (H19 imprinted maternally expressed transcript)
- HBA2 (hemoglobin subunit alpha 2)
- HBB (hemoglobin subunit beta)
- HSPA8 (heat shock protein family A (Hsp70) member 8)
- HSPB1 (heat shock protein family B (small) member 1)
- LOX (lysyl oxidase)
- MT-CYB (mitochondrially encoded cytochrome b)
- MT-ND4 (mitochondrially encoded NADH dehydrogenase 4)
- MTMR11 (myotubularin related protein 11)
- MYL7 (myosin light chain 7)
- NEDD4 (NEDD4 E3 ubiquitin protein ligase)
- PABPC4 (poly(A) binding protein cytoplasmic 4)
- RPLP0 (ribosomal protein lateral stalk subunit P0)
- RPS16 (ribosomal protein S16)
- RPS4X (ribosomal protein S4 X-linked)
- UBA52 (ubiquitin A-52 residue ribosomal protein fusion product 1)

Study: GSE3420
Link: http://www.ncbi.nlm.nih.gov/geo/query/acc.cgi?acc=GSE3420
